Organism: Homo sapiens
Source: Harmonizome dataset Tahoe Therapeutics Tahoe 100M Perturbation Atlas
Set type: drug perturbation
Association: gene-drug perturbation associations by differential expression of gene following drug perturbation
Measurement: gene expression by RNA-seq

Increased expression (100):
- FAT1 (FAT atypical cadherin 1)
- SPTBN1 (spectrin beta, non-erythrocytic 1)
- DSPP (dentin sialophosphoprotein)
- LMO7 (LIM domain 7)
- MYH9 (myosin heavy chain 9)
- CEMIP (cell migration inducing hyaluronidase 1)
- SLC7A11 (solute carrier family 7 member 11)
- OGA (O-GlcNAcase)
- RNF43 (ring finger protein 43)
- HSP90B1 (heat shock protein 90 beta family member 1)
- MDM2 (MDM2 proto-oncogene)
- SLC12A2 (solute carrier family 12 member 2)
- VCL (vinculin)
- PRAG1 (PEAK1 related, kinase-activating pseudokinase 1)
- PRELID2 (PRELI domain containing 2)
- EREG (epiregulin)
- KDM4C (lysine demethylase 4C)
- ATXN1 (ataxin 1)
- KIAA1217 (KIAA1217)
- NFIA (nuclear factor I A)
- ITPRID2 (ITPR interacting domain containing 2)
- BTBD9 (BTB domain containing 9)
- CADPS (calcium dependent secretion activator)
- ANK3 (ankyrin 3)
- MBD5 (methyl-CpG binding domain protein 5)
- ABHD2 (abhydrolase domain containing 2, acylglycerol lipase)
- PDIA4 (protein disulfide isomerase family A member 4)
- MED13 (mediator complex subunit 13)
- MYO1E (myosin IE)
- MON2 (MON2 regulator of endosome-to-Golgi trafficking)
- KDM7A (lysine demethylase 7A)
- RALGAPA1 (Ral GTPase activating protein catalytic subunit alpha 1)
- CD55 (CD55 molecule (Cromer blood group))
- USP6NL (USP6 N-terminal like)
- CTNND1 (catenin delta 1)
- HDLBP (high density lipoprotein binding protein)
- CSNK1A1 (casein kinase 1 alpha 1)
- GOLGB1 (golgin B1)
- METTL15 (methyltransferase 15, mitochondrial 12S rRNA N4-cytidine)
- AHNAK (AHNAK nucleoprotein)
- NAALADL2 (N-acetylated alpha-linked acidic dipeptidase like 2)
- PATJ (PATJ crumbs cell polarity complex component)
- CAB39 (calcium binding protein 39)
- ASPH (aspartate beta-hydroxylase)
- GDF15 (growth differentiation factor 15)
- SMYD3 (SET and MYND domain containing 3)
- TMSB4X (thymosin beta 4 X-linked)
- USO1 (USO1 vesicle transport factor)
- MARF1 (meiosis regulator and mRNA stability factor 1)
- KLC1 (kinesin light chain 1)
- LAMA4 (laminin subunit alpha 4)
- LIPH (lipase H)
- CDC42BPA (CDC42 binding protein kinase alpha)
- BAIAP2L1 (BAR/IMD domain containing adaptor protein 2 like 1)
- SAMD4A (sterile alpha motif domain containing 4A)
- PTPRK (protein tyrosine phosphatase receptor type K)
- CDH17 (cadherin 17)
- DERA (deoxyribose-phosphate aldolase)
- MACF1 (microtubule actin crosslinking factor 1)
- ARHGEF12 (Rho guanine nucleotide exchange factor 12)
- KLF5 (KLF transcription factor 5)
- PLAUR (plasminogen activator, urokinase receptor)
- MICAL2 (microtubule associated monooxygenase, calponin and LIM domain containing 2)
- NEBL (nebulette)
- HSD17B12 (hydroxysteroid 17-beta dehydrogenase 12)
- YWHAZ (tyrosine 3-monooxygenase/tryptophan 5-monooxygenase activation protein zeta)
- UMAD1 (UBAP1-MVB12-associated (UMA) domain containing 1)
- KMT2C (lysine methyltransferase 2C)
- GAREM1 (GRB2 associated regulator of MAPK1 subtype 1)
- PPP2R5C (protein phosphatase 2 regulatory subunit B'gamma)
- RAPGEF2 (Rap guanine nucleotide exchange factor 2)
- SRRM2 (serine/arginine repetitive matrix 2)
- ANO6 (anoctamin 6)
- UBR4 (ubiquitin protein ligase E3 component n-recognin 4)
- CEP95 (centrosomal protein 95)
- SHB (SH2 domain containing adaptor protein B)
- TBC1D5 (TBC1 domain family member 5)
- PCNP (PEST proteolytic signal containing nuclear protein)
- NKD1 (NKD inhibitor of Wnt signaling pathway 1)
- USP34 (ubiquitin specific peptidase 34)
- ANXA11 (annexin A11)
- GPHN (gephyrin)
- TMF1 (TATA element modulatory factor 1)
- AGAP1 (ArfGAP with GTPase domain, ankyrin repeat and PH domain 1)
- NR4A1 (nuclear receptor subfamily 4 group A member 1)
- GAK (cyclin G associated kinase)
- AEBP2 (AE binding protein 2)
- PRRC2C (proline rich coiled-coil 2C)
- TCF12 (transcription factor 12)
- TNFRSF21 (TNF receptor superfamily member 21)
- NT5C2 (5'-nucleotidase, cytosolic II)
- BIRC6 (baculoviral IAP repeat containing 6)
- GSK3B (glycogen synthase kinase 3 beta)
- ASCC3 (activating signal cointegrator 1 complex subunit 3)
- TTC17 (tetratricopeptide repeat domain 17)
- PPARA (peroxisome proliferator activated receptor alpha)
- PKP2 (plakophilin 2)
- CANX (calnexin)
- POF1B (POF1B actin binding protein)
- BACE2 (beta-secretase 2)

Decreased expression (100):
- GAPDH (glyceraldehyde-3-phosphate dehydrogenase)
- HSP90AA1 (heat shock protein 90 alpha family class A member 1)
- MUC6 (mucin 6, oligomeric mucus/gel-forming (gene/pseudogene))
- PTMA (prothymosin alpha)
- TMSB10 (thymosin beta 10)
- RPS6 (ribosomal protein S6)
- FTL (ferritin light chain)
- NPSR1 (neuropeptide S receptor 1)
- RPS8 (ribosomal protein S8)
- FTH1 (ferritin heavy chain 1)
- MUC5AC (mucin 5AC, oligomeric mucus/gel-forming)
- RPL35A (ribosomal protein L35a)
- POTEF (POTE ankyrin domain family member F)
- RPLP1 (ribosomal protein lateral stalk subunit P1)
- NDRG1 (N-myc downstream regulated 1)
- S100A6 (S100 calcium binding protein A6)
- RPS19 (ribosomal protein S19)
- HSPD1 (heat shock protein family D (Hsp60) member 1)
- RPL9 (ribosomal protein L9)
- YBX1 (Y-box binding protein 1)
- HMGA1 (high mobility group AT-hook 1)
- RPLP2 (ribosomal protein lateral stalk subunit P2)
- RPL12 (ribosomal protein L12)
- TXNIP (thioredoxin interacting protein)
- RPL23 (ribosomal protein L23)
- RPL37A (ribosomal protein L37a)
- ALCAM (activated leukocyte cell adhesion molecule)
- TPT1 (tumor protein, translationally-controlled 1)
- PABPC1 (poly(A) binding protein cytoplasmic 1)
- LDHA (lactate dehydrogenase A)
- RPS12 (ribosomal protein S12)
- HSP90AB1 (heat shock protein 90 alpha family class B member 1)
- ENO1 (enolase 1)
- RPL36 (ribosomal protein L36)
- PPDPF (pancreatic progenitor cell differentiation and proliferation factor)
- RPL11 (ribosomal protein L11)
- ATP5F1B (ATP synthase F1 subunit beta)
- HMGB1 (high mobility group box 1)
- ACTG1 (actin gamma 1)
- RPS23 (ribosomal protein S23)
- KRT19 (keratin 19)
- RPS29 (ribosomal protein S29)
- RPS3 (ribosomal protein S3)
- TPM4 (tropomyosin 4)
- ANXA1 (annexin A1)
- PCBP2 (poly(rC) binding protein 2)
- RPL13A (ribosomal protein L13a)
- RPL37 (ribosomal protein L37)
- KTN1 (kinectin 1)
- RPS14 (ribosomal protein S14)
- RPS25 (ribosomal protein S25)
- RPL17-C18orf32 (RPL17-C18orf32 readthrough)
- RPS17 (ribosomal protein S17)
- RPL28 (ribosomal protein L28)
- TUBB4B (tubulin beta 4B class IVb)
- RNF145 (ring finger protein 145)
- FOSL1 (FOS like 1, AP-1 transcription factor subunit)
- RPS27A (ribosomal protein S27a)
- ANXA2 (annexin A2)
- MT2A (metallothionein 2A)
- PFN1 (profilin 1)
- RPL34 (ribosomal protein L34)
- PPARG (peroxisome proliferator activated receptor gamma)
- S100A10 (S100 calcium binding protein A10)
- RPS27 (ribosomal protein S27)
- RPLP0 (ribosomal protein lateral stalk subunit P0)
- ATF4 (activating transcription factor 4)
- ZNF292 (zinc finger protein 292)
- LDHB (lactate dehydrogenase B)
- RPL5 (ribosomal protein L5)
- VEGFA (vascular endothelial growth factor A)
- CCND1 (cyclin D1)
- RBPJ (recombination signal binding protein for immunoglobulin kappa J region)
- GSTP1 (glutathione S-transferase pi 1)
- PGK1 (phosphoglycerate kinase 1)
- DEK (DEK proto-oncogene)
- P4HB (prolyl 4-hydroxylase subunit beta)
- EEF1G (eukaryotic translation elongation factor 1 gamma)
- RPL26 (ribosomal protein L26)
- MUC5B (mucin 5B, oligomeric mucus/gel-forming)
- PSMA7 (proteasome 20S subunit alpha 7)
- RPL35 (ribosomal protein L35)
- PKM (pyruvate kinase M1/2)
- RPL7 (ribosomal protein L7)
- RPL31 (ribosomal protein L31)
- RPL27A (ribosomal protein L27a)
- RPS4X (ribosomal protein S4 X-linked)
- PHLDA1 (pleckstrin homology like domain family A member 1)
- RBM25 (RNA binding motif protein 25)
- KRT18 (keratin 18)
- EIF5B (eukaryotic translation initiation factor 5B)
- ERO1A (endoplasmic reticulum oxidoreductase 1 alpha)
- EEF2 (eukaryotic translation elongation factor 2)
- RPS2 (ribosomal protein S2)
- DSTN (destrin, actin depolymerizing factor)
- ARID4B (AT-rich interaction domain 4B)
- CENPF (centromere protein F)
- HDGF (heparin binding growth factor)
- RAB7A (RAB7A, member RAS oncogene family)
- PA2G4 (proliferation-associated 2G4)

Set: Uridine_LS 180
Uridine perturbation in LS 180 cell line (Tahoe Therapeutics)
